Organism: Homo sapiens
Source: Harmonizome dataset LINCS L1000 CMAP Signatures of Differentially Expressed Genes for Small Molecules
Set type: small molecule perturbation
Association: gene-small molecule associations by differential expression of gene following small molecule perturbation
Measurement: gene expression by L1000 assay

Increased expression (130):
1060P11.3, AARS1, ABLIM1, ADGRL4, ADO, AHNAK, ANXA2, AOX1, APOD, ARG2, ARHGAP29, ARHGEF2, ARHGEF3, ARL4A, ASNS, ASS1, ATF3, ATF4, ATF5, BMP7, CAPN2, CARS1, CCND2, CD55, CDKN1C,
CEBPB, CEBPG, CHAC1, CHMP4A, CHN2, CHST2, COL15A1, COL9A3, CSTA, CTH, CYP1B1, DDB2, DDIT3, DDIT4, DNAJB9, DUSP1, EGR1, ENPEP, EPRS1, ETV5, EXT1, FKBP11, G0S2, GADD45A, GARS1,
GATA3, GDF15, GNAS, GREB1, H1-0, H1-10, HERPUD1, HES1, HLA-DQA1, HSD17B11, HSP90B1, HSPA13, HSPA5, HYOU1, IARS2, IFRD1, IGFBP5, INHBE, ITPR1, JUN, KDELR3, KLF4, KRT15, LIMA1, MAN1A1,
MARS1, MBNL2, METRN, MGP, MOCOS, MT1G, MUC4, NANS, NEB, NFIL3, NIBAN1, NPTX2, NPY1R, NUCB2, NUPR1, ODC1, P4HB, PCK2, PDCD4, PEG3, PER1, PHLDA1, PLAC8, PMAIP1, POLD4,
PPIB, PSAP, PSAT1, PTGER3, RARRES1, RFX5, RRAS2, SDF2L1, SFRP1, SHMT2, SLC25A36, SLC38A2, SLC3A2, SLC7A1, SNHG32, STC2, SYT17, TAF1D, TFF1, TGFA, TNNC1, TRBC1, TRIB3, TSPYL5, TXNIP,
WARS1, WSB1, XBP1, XPOT, ZEB1

Decreased expression (70):
PCOLCE2, PCGF3, PLK1, TM4SF1, CCNF, CYFIP1, PIGG, TENT4A, SPON1, ADH5, CYB5A, SFTPA2, HOPX, TSPAN3, INAVA, GPNMB, ATP6V1D, EFNB2, CALM1, S100A9, GBP1, THY1, TIMP3, GPM6B, SP110,
TCEAL9, GJA1, SLC75A1, PSRC1, BCL2A1, CD59, RNF4, UBE3C, CAPZB, HPGD, DAPK1, SST, PSMD10, PCK1, SRGN, ID4, PFN2, TXNDC9, CHI3L1, GREM1, LEFTY1, COMP, TLR4, AQP1, GGH,
CEMIP2, DPYSL3, ADD1, MN1, CSRP1, FAR2, FGFR3, PLS3, LPCAT1, ELN, IL6R, ARPC4, SELENOP, TOMM34, MAEA, IFI44L, KIAA0232, SPINK1, IFI6, HMGB3

Set: BRD-K43620258_3,5-dichloro-2-hydroxy-N-(2-methoxy-5-phenylphenyl)benzenesulfonamide_A673_6.0_h_80.0_um
